Alendronic-Acid
Homo sapiens, Enrichr library LINCS L1000 Chem Pert Consensus Sigs

Set type: genes differentially expressed after treatment with a drug or compound
Resource: https://maayanlab.cloud/sigcom-lincs/#/Download

Up-regulated or higher (245):
A2M, ABL1, ACKR3, ACSF2, ACTB, ADORA2B, AKAP1, AKAP12, AKR1B10, AKR1C1, AKR1C3, ALDH3A1, ALOX5AP, AMIGO2, ANK2, AQP1, AQP4, AREG, ARPP19, ASAP2, ASS1, ATAD2, ATP10B, ATP2A2, ATP5MC1,
BAG2, C1QA, C1QB, C1R, C1S, C3, C3AR1, CA12, CA2, CADM1, CD163, CD44, CD53, CD55, CDC20, CDCP1, CDK1, CFI, CHL1, CHN2, CLIC5, CNR1, COL4A5, COPS7A, COQ8A,
COX7B, CPB1, CXCL14, DDX39A, DHCR7, DIP2C, DKK1, DKK3, DLC1, DLD, DST, DUOX2, EIF5A, ENAH, EPAS1, EPB41L4B, ERBB4, EREG, ETS2, EVI2A, EXT1, F2RL1, F3, FABP5, FBXO21,
FCGBP, FEZ1, FJX1, FLNC, FOLR1, FOLR2, FOXN3, FRY, FST, GALNT12, GALNT2, GAP43, GATA3, GCNT3, GDF15, GFAP, GPM6A, GPR37, GPRC5A, GRIA2, GSAP, GTPBP8, HACD1, HDC, HDDC2,
HLA-DQB1, HPGDS, ICAM1, IFRD2, IGF2BP3, IGFBP2, IKZF1, IL32, INAVA, IPO13, ITGA6, ITGB4, KCNJ2, KIF13B, KIT, KLHDC8A, KLK10, KLK6, LAPTM4B, LDB3, LGALS3BP, LGALS8, LPAR1, LRRN3, LSM5,
MACF1, MAN1C1, MAP7, MAPK1IP1L, MARCO, MBP, MCUB, MECOM, MET, MMP10, MRPL15, MRPS12, MT1E, MT1M, MXRA5, MYH10, MYRF, NDUFB5, NINJ2, NRCAM, NTS, NXN, OSMR, PALLD, PAM,
PAQR6, PBK, PCDH9, PDGFC, PDGFRA, PDLIM3, PDP1, PFN2, PIGR, PLA2G2A, PLAT, PLCL2, PLEKHB1, PLK1, PLLP, PLOD2, PLTP, PLXNA2, PMP22, POLR2I, PPARG, PPP1R14B, PRKCI, PRMT1, PROS1,
PSMB10, PSMD2, PSMG1, PTK7, PTP4A1, PTPRZ1, PTX3, RAB25, RAB5C, RAI14, RCAN2, RETREG1, RGS2, RHOBTB3, RNASE1, RNF167, RRS1, S100A6, SAMSN1, SCG2, SCGB1A1, SFTPB, SLC16A3, SLC16A7, SLC38A1,
SLC39A8, SLC7A1, SLCO4A1, SLN, SMC1A, SPINK1, SPON1, SPRY2, SST, STAM, STXBP6, SVIL, TACSTD2, TAF15, TATDN2, TENM4, TESC, TFF3, TGFBR2, THBS4, TICAM1, TIMM9, TMEM147, TMEM14B, TMEM260,
TNC, TNIK, TNNC1, TPD52L1, TPM4, TPPP3, TPSAB1, TPSB2, TRIM44, TSPAN4, TSPAN7, TXN, UGCG, UGT2B15, UGT2B17, USP13, VPS28, VSIG4, YAP1, ZDHHC11

Down-regulated or lower (246):
ACAA1, ACOT7, ADD3, ADGRG2, AGL, AHNAK, ALDH1A3, AMACR, ANO1, ANXA2, APMAP, APOLD1, AR, ARFGAP3, ARG2, ARL4A, ARPC1B, ATF3, ATOX1, AZGP1, B4GALT5, BANK1, BCHE, BPGM, BRD8,
BTG1, BTN2A2, C5AR1, C9, CADPS2, CALCA, CAMLG, CBR4, CCDC28A, CCK, CCL5, CCNG2, CD52, CD79B, CD81, CD9, CDC25B, CDC42SE1, CEBPA, CHSY1, CIB1, CLEC11A, CLEC7A, CLU, COL1A2,
CRIP2, CSAD, CSGALNACT1, CSRP2, CST7, CSTA, CTBP2, CTH, CTNND1, CUX2, CX3CL1, CXCL13, CYB5A, CYP1B1, CYP39A1, CYP4B1, DACH1, DCT, DCXR, DEPP1, DNASE1L3, DPYSL2, DYNC2H1, EDNRB, EGR1,
EGR3, EHD3, EIF1AY, EIF4A3, EVI5, FABP7, FAIM, FASN, FGG, FXYD2, GABARAPL2, GABRP, GAL, GALNT14, GCA, GDI2, GHR, GID8, GPM6B, GPX7, GSPT2, HBP1, HEBP1, HGF, HIBCH,
HINT1, HMGB3, HP, HPR, HSD11B1, ID3, ID4, IFT27, IGFBP1, INTS13, IRF7, ISG20, JCHAIN, KCNK12, KCNN2, KDM5D, KLF2, KLHDC2, KLK2, KLK3, KMO, KRT13, KRT15, KRT5, L1TD1,
LDB2, LDLRAD4, LDOC1, LEPR, LGALS3, LIMS1, LMO2, LTA4H, LTF, LXN, MAF, MAFB, MATN2, MGP, MME, MPO, MSMB, MTA1, MXI1, MYLIP, NANOG, NDN, NEFM, NKX3-1, NPDC1,
NPY1R, NSG1, NUDT11, NUSAP1, OAT, OFD1, ORM1, PAEP, PCBP2, PDE6D, PDGFD, PDZK1, PENK, PEX11A, PHKA2, PLCB1, PLPP3, PLXNB2, POLG2, PPM1A, PRKAR2B, PROM1, PXDC1, PYCARD, QPCT,
RAB13, RAB27A, RAP1B, RBM47, RDH11, RFNG, RGS4, RHOB, RIDA, RIPK4, RO60, ROBO1, RXYLT1, S100A7, S100A8, SAP30, SCGB2A2, SELE, SEMA4C, SEMA6A, SERINC5, SHOC2, SIX1, SKP1, SLC14A1,
SLC25A37, SLC2A3, SLC37A4, SLC47A1, SLC5A6, SLIT3, SMARCD2, SMCO4, SNAP23, SNX7, SORD, SOX9, SPARC, SPSB3, SRD5A1, SREK1IP1, ST6GALNAC2, STEAP1, STON1, STUB1, TCL1A, TENM1, TFAP2C, TIAM1, TLR4,
TMEM131L, TMSB15A, TMT1A, TMX4, TNIP1, TOP1, TRAPPC4, TRIOBP, TUBA1A, TUBB6, UBE2I, UCHL1, VCAM1, VNN1, VPREB1, WDR19, WWOX, YPEL5, ZFAND5, ZFC3H1, ZNF350
